# Shapes Mycn Dependent Amplification GSE80153 4

Organism: Homo sapiens
Source: Enrichr library RNAseq Automatic GEO Signatures Human
Set type: genes differentially expressed between conditions of a GEO RNA-seq study

Up-regulated or higher (250):
ABRACL, ACADVL, ACTN4, AGRN, AJUBA, AMOTL2, ANKRD52, ANXA11, AP1M2, ARFIP2, ARPC1B, ATF5, ATP9A, B4GALT1, BAG2, BAG3, BAIAP2L1, BCL2L12, BET1L, BIN1, C12orf75, CASP4, CASP8, CAVIN1, CD151,
CD44, CD83, CECR7, CIAO1, CKAP4, CLCN4, CNN2, COL27A1, COL3A1, COL4A1, COL4A2, COQ8B, COTL1, CPE, CRABP2, CRTAP, CSAG1, CTSH, CYB561A3, DAGLA, DDOST, DHX32, DIPK2A, DNMBP, DOK1,
DRAM1, ECI2, EFHD2, EFNA1, EFNA4, ELF4, EMP3, EPHB4, F11R, F2R, FAM78A, FBXL19, FGF5, FGFR3, FLNB, FLNC, FTSJ3, FUCA2, GALE, GAS2L1, GATA6, GPC1, GSDMD, GTSF1, HBE1,
HDAC1, HEBP1, HLA-C, HLA-E, HOMER3, HOXB3, HOXB7, HOXD10, HPS1, HPSE, HS3ST3B1, HSBP1L1, HSPB1, HTRA1, IFFO2, IFI16, IGF2BP2, IL17RA, IL27RA, IMPA2, ITPR3, KANK1, KIF1C, KIRREL1, KLF5,
LASP1, LATS2, LAYN, LDHA, LDHAP4, LDLRAP1, LHX8, LIMD1, LYPD6B, LZTS2, MAGEA10, MAGEA12, MAGEA3, MAGEA6, MAGEB2, MAGEC1, MAP3K11, MAP3K14, MAP3K9, MAPKAPK2, MBOAT7, MDK, METRN, METRNL, MFGE8,
MFN2, MGST1, MICA, MOCOS, MRAS, MTARC2, MXRA8, MYO10, NACC2, NECTIN2, NEK6, NEO1, NFE2L3, NFIL3, NID1, NOTCH2, NUAK1, OSBPL10, PACSIN3, PAPSS2, PARD6G, PCCB, PCSK5, PDGFA, PDLIM1,
PDLIM7, PFKP, PGM1, PHLDA3, PHLPP1, PIEZO1, PITRM1, PKP3, PLAGL1, PLEKHG4, PLIN2, PLK2, PLXNB1, PNPLA4, POMGNT1, POMGNT2, PON2, PPARG, PPM1H, PPP1R26, PRAME, PRKCD, PRKD1, PSMD13, PTGFRN,
PTPN14, PTPRF, PYGL, QSOX1, RAB32, RABEP2, RAP2B, RBCK1, RCN1, RDH10, RPS6KA1, RPS6KA4, S100A13, SATB2, SCCPDH, SCYL1, SEL1L3, SEMA6B, SERPINE2, SERPINH1, SERTAD2, SFT2D1, SH3BP4, SH3PXD2B, SH3RF2,
SIRPA, SIX1, SIX4, SLC39A8, SLC66A2, SLC9A1, SMO, SNTB1, SOCS2, SOCS3, SOX13, SPATA13, SPECC1, SRXN1, STEAP1B, STX3, STX4, SYDE1, TADA3, TAGLN2, TEAD2, TFAP2A, THBS1, TNFRSF10B, TNIP2,
TPBG, TPM2, TRIP10, TRIP6, TRMT2B, TSPAN4, TUBA1C, TUBB6, UBR4, USP18, USP19, USP43, VCP, VIM, WNT5A, WTIP, WWC1, XAGE1A, YKT6, ZBED1, ZIC1, ZNF219, ZNF595, ZNF703, ZNF738

Down-regulated or lower (250):
ABAT, ABCB1, ACSM4, ACTL6B, ADAMTS19, ADCYAP1R1, ADD2, ADGRB3, ADPRH, ALK, ANO5, APLNR, ARHGAP36, ARL10, ARMCX1, ARRDC4, ASCL1, ASS1, ASTN2, ATCAY, ATP1A3, B3GALNT1, BEND4, C14orf132, CAMKV,
CBLN1, CDKN2A, CDKN2B, CELF3, CGREF1, CHGA, CHGB, CHRNA3, CHRNB2, CHST15, CHST8, CKB, CLSTN2, CNTFR, COCH, COL22A1, COL23A1, CPLX2, CPNE8, CRABP1, CRMP1, CRYGD, CTNNA2, CX3CL1, CYBA,
CYGB, CYP7B1, DBH, DCX, DDC, DGKK, DLK1, DOK4, DPYSL5, DRD2, DTX1, EBF3, EFHC2, ELAVL4, ELMO1, EMILIN3, EML5, EML6, ENPP2, ENPP4, EPHA8, EYA1, EYA4, FADS2, FAIM2,
FAM107B, FAM163A, FAM163B, FAM167A, FAM30C, FEV, FGL1, FOXN4, FXYD6, GABRB3, GALNT14, GAP43, GATA3, GDAP1L1, GJD2, GLCCI1, GPR158, GPR27, GPX7, GRIK2, GRIK3, GRK3, H1-0, H2AJ, HAND1,
HAND2, HEY1, HMGCLL1, HMX1, HOXC10, HOXC11, HRH3, HS3ST2, HS6ST2, HS6ST3, HTR3A, ICAM2, IGF2, IGFBPL1, IGHM, INA, INSM2, IRX6, ISL1, ITGA9, JAKMIP1, JAKMIP2, KCNAB1, KCNH4, KCNJ12,
KCNJ8, KCNK3, KCNT1, KCNT2, KHDRBS3, KLF13, KLHL13, LAMP5, LHFPL4, LIN7A, LPAR1, LRFN2, LRRN3, LRRTM1, LYN, MAB21L2, MAGEE1, MAP10, MAPK8IP2, MARCHF11, MGMT, MSL3B, MTAP, MTSS1, NALF1,
NALF2, NAP1L3, NDN, NEFM, NELL1, NHSL2, NKX6-1, NPY, NPY2R, NRIP1, NSG1, NSG2, NUDT11, NUP210, NXPH1, NXPH2, OLFM1, OLFM3, OPRD1, P2RX5, PCDH17, PCDH20, PCDHA10, PCSK1N, PDE9A,
PDIA2, PHOX2A, PHOX2B, PHYHIPL, PPP1R16B, PRIMA1, PRSS3, PRXL2A, PTGER2, PTGER3, PTPRN2, PTPRU, RAB3C, RAMP2, RELN, RERG, RET, RGS5, RIMBP2, RIMS4, RIPPLY2, RPH3A, RPP25, RTL1, RTL5,
RUNDC3A, SCG2, SCG3, SCGN, SCN3B, SCRT2, SEMA6A, SERP2, SEZ6L, SHD, SHISA3, SLC16A7, SLC18A3, SLC35D3, SLC6A2, SLC7A14, SNAP25, SNAP91, SPOCK3, SSTR1, ST3GAL6, ST8SIA2, ST8SIA3, STMN2, STMN3,
STOM, SYP, SYT4, TCEAL7, TENM4, TFAP2B, TH, TIMP3, TMEM108, TMEM132E, TMEM198, TMEM229A, TMOD1, TPBGL, TSPAN18, UBE2QL1, UCP2, UNC13A, UNC5B, VSTM2A, XKR7, ZBED10P, ZMAT4, ZNF518B, ZNF536

Study: GSE80153
